Organism: Homo sapiens
Source: Enrichr library LINCS L1000 Chem Pert
Set type: genes differentially expressed after treatment with a drug or compound
Resource: https://clue.io/

Up-regulated or higher (124):
ARID5B, DDX28, CDC45, FAM149B1, ULK2, XPNPEP2, HUNK, KDM4A, PDE4DIP, GZMA, FRY, PPP2R5B, HBB, ADA, TAF1A, FOXF1, DDX42, AKIRIN2-AS1, NCR3, ABCC6, CACNA1D, ATXN2L, EDEM3, UTP14A, LOC100507619,
NSUN6, EN2, BTD, ITPR1, NALF1, CARMIL1, SHTN1, FAM174C, GIN1, HNF4G, DCN, SRCAP, CDC20, UGGT1, PCGF2, TRIO, LMCD1, MTMR7, SZRD1, BCL7C, ADCYAP1, PPIA, CLCNKB, CCL25, GUCA1A,
MAP1A, CALU, WASHC3, PPP1CC, FGA, RAB3GAP2, DPM2, MPP3, PAWR, NABP1, GPC1, MFF, PRKCI, NOX4, KLK13, LGI1, EPS15, INKA2, MT1G, EMC7, CETN1, ATP11A, EIF4E, AMDHD2, DDX31,
PNP, WWC2, ADRA2A, WSB1, MAP2K2, LAMP2, CILP, ATP1A1, CD44, BTN2A2, ANKRA2, IGFALS, ANKRD10, GPR107, EI24, HAX1, NBR1, HOMER2, JUN, CST8, MEIS3P1, CFH, TERF2, QKI, UBR7,
CCND2, SYK, CEP104, SORBS3, ODR4, RAD50, KAT8, DHRS7, AQP1, EGF, INPP5D, ADRA2B, PPFIBP2, CYP39A1, ATP4B, C1orf116, EDA, PIGF, TCF3, NFIB, P4HA2, CLDN7, AKR1A1, PHKB

Down-regulated or lower (182):
RFX1 ERMP1 SPN RRP8 SLC3A2 CRY2 CCL5 HOOK1 DKFZP547G183 BLCAP PRKACA CREBL2 PRX MELK POP4 SKIC2 CHIC2 FIS1 IQGAP1 AMPH VCAN RIMS2 DDX47 COL8A1 MACF1
CDC14B CRLF2 CRYAB SSTR3 CARTPT CORO1A SMNDC1 PMM2 SRC SPINK2 SIKE1 ADAM3A FHL1 CASP3 CHKA GRK5 AKAP10 CAPZB IKBKB ACAA1 BFSP1 BLOC1S1 C10orf95 DCAF6 RXYLT1
AKT1 RPL18 ALPK3 HLA-DRA ZMYM2 FAM135A HEPH SBSPON GABRR2 FCAR FN1 CROCC ICAM3 STK10 NUS1P3 C5 GRID2 CKLF AP3S2 PLPP1 HLTF CYP7B1 TSEN2 HOXD10 SCAND1
CDKN2D CNTNAP1 DIAPH1 LINC00652 GDI2 RECK SINHCAF AKR1C1 CRK TLE1 ADAMTS2 CD33 HLF CD40 CTSD DLG3 ADD1 IKBKE GGA1 MNAT1 ALDOB VPS72 H2BC8 CFAP410 SNCA
RFPL2 CETN3 SLC30A10 CDC25A GNL3L BAIAP3 STXBP2 BNC2 CTNNA1 PLXNA1 CHRNG PTPRK CACNB1 RPL39L CASP7 PLXNB1 ATRN CENPC PIGB CLSTN1 SLC22A1 PAK6 EML3 GNA11 ABHD2
CRTC3 FAM222B ABCA2 AOX1 GTPBP4 CALR DYNC2LI1 DKC1 FUBP1 ERC2 RFX5 PLP1 DDX3X DICER1 CRYBB1 RETREG2 AKAP13 RBM15B HSPH1 CRY1 BTBD7 ADORA3 EHMT1 PRKAG2 CRB1
CRYZ COASY ATXN7L1 CCHCR1 CRISP3 CEP135 MAPKAPK2 SLC35F6 HFE ZNF586 KIT EZR BACE2 CAPN2 DNAJC1 BCLAF1 ATP2C1 SLC38A6 CACFD1 HEBP1 GATA1 CEACAM5 CD59 AKAP1 PTK2
EED ADM GTF3A DHRS2 C2 ATP6V0A2 SOD2

Set: CPC006 SW948 6H-narciclasine-10.0
